# moroxydine-6705

Organism: Homo sapiens
Source: Harmonizome dataset CMAP Signatures of Differentially Expressed Genes for Small Molecules
Set type: small molecule perturbation
Association: gene-small molecule associations by differential expression of gene following small molecule perturbation
Measurement: gene expression by microarray

Increased expression (99):
ACOT11 ACRV1 ACSBG2 ADGB ADH7 ADRA1A AIM2 ALOX5 ANK1 APOC4 ARHGAP44 ASCL1 ASPHD1 ATN1 CCDC57 CCDC81 CHMP6 CHRNE CMKLR2 CPN2 CRMP1 CSF2RA CTRL CXCR6 DNPH1
DSCAM DTNB DZIP1 E2F4 EGR2 ELOA2 ESR1 F13A1 FAM234B FCGR1BP FCN1 FMO5 GJA4 GLB1L2 GLP1R GRIK2 GRIK5 GSN-AS1 GTF2A1 H4C1 HAAO HAPLN1 HLA-DPA1 HMHB1 HPCA
HR HTR1D IFFO1 IGFBP7 IRAG2 KRT24 LAIR1 LECT2 MTHFR NR2E3 OSGIN2 P2RY4 PAK4 PAOX PAX2 PAX8 PCDHA5 PDIA2 PIP5K1A PLCL2 PLEKHS1 POU4F1 PPIL2 PRKACG PRSS50
PTCH2 PTGIS PTPN22 RBBP9 RGS12 RPL35A RPS3A RS1 RUNDC3A RUNX1T1 SPACA9 STK17A TDRD12 TGFB1 TMPRSS4 TRIM14 TSC22D3 UBE2I VNN2 ZBTB20 ZCCHC14 ZNF268 ZNF783 ZNF821

Decreased expression (99):
ABHD17B, ANKFY1, ANKRD2, APOL6, ARAF, ARF5, BAHD1, BGLAP, C1RL, CA5B, CCP110, CDC37L1, CDT1, CHM, CHRDL1, CHRNB1, CLCN6, CLDND1, CNN2, CPSF7, CRELD1, CTDP1, CWF19L1, CYP2R1, DDX31,
DIXDC1, EPPK1, FAAP100, FOXA1, FUZ, GRWD1, GTF2I, H3C1, HOXA4, IFI35, IFI6, IGSF3, IL36RN, IL4R, KLF3, KMT5A, KRT8P12, LIG4, MACIR, MAPK12, MAPK3, MED15, METTL16, MOB3B, MON1B,
MTA2, NAALAD2, NABP2, NDE1, NFKBIL1, NMNAT2, NPFFR1, NUDT6, NXPE3, OPA3, OR7E156P, PAFAH1B2, PAIP2B, PARP16, PAX9, PDK4, PGPEP1, PLCD1, POLA1, POLR2F, PPP1R3C, PRR4, RAB5B, RABEP1, RAI2,
RAPSN, RFWD3, RNF125, SCN10A, SENP2, SLC35F6, STARD13, STARD5, TAB1, TBL1XR1, THRAP3, TMEM121, TOP6BL, TRAPPC14, USP32, WDR18, ZBTB6, ZMAT5, ZNF141, ZNF510, ZNF667, ZNF711, ZNF747, ZSCAN2
